Gene set: Norethindrone Acetate-125 mg/kg in Corn Oil-Rat-Liver-1d
Species: Rattus norvegicus
Database: Enrichr library DrugMatrix
Set type: genes differentially expressed in rat or human cells and tissues after a compound
Resource: https://ntp.niehs.nih.gov/drugmatrix/

Up-regulated or higher (298):
Acadl, Acads, Acadvl, Acy1, Adgre5, Adi1, Adora3, Adprs, Adtrp, Auh, Agt, Ahcy, Ak3, Akr1a1, Akr1c14, Akr1d1, Akr7a3, Akt1, Alad, Alas1, Anapc5, Aox1, Apoa2, Apoe, Arl6ip5,
Armc10, Arrdc2, Asgr2, Atp5f1d, Atp5mc2, Atp5mc3, Atp5pb, Atp5po, Atp6ap2, Atp6v1f, Avpr1a, Bcap31, Bola3, Bpnt1, Bri3, Bsg, Btf3, Bzw1, C10h5orf15, C18h18orf32, C1qbp, Calm2, Calm3, Canx, Cbs,
Cdkn2c, Cdo1, Ceacam1, Cfl1, Cisd1, Cited4, Cmpk1, Cnn3, Cops9, Cox5a, Cpt2, Cth, Cyb5a, Cycs, Cyp2c6, Cyp2e1, Cyp3a23-3a1, Cyp3a9, Dctpp1, Decr1, Degs1, Dio1, Dstn, Dynll1, Ebpl,
Eef1b2, Eef2, Ei24, Eif2s1, Eif4a1, Eif4ebp1, Eif5, Enpp2, Ephx1, Ephx2, Esd, Exosc5, Fem1b, Fkbp1a, Fmo1, Fmo5, Fn1, Ftcd, Fth1, Gars1, Gchfr, Gjb1, Glod5, Gstm1, Guk1,
Hadh, Hadhb, Hao2, Havcr1, Herpud1, Hmga2, Hmgn1, Hnrnpm, Hprt1, Hsd17b2, HSD3B, Hspa8, Hspe1, Immt, Inmt, Insig2, Ipo4, Irak1, Isca2, Isyna1, Itpa, Jagn1, Pnp, Lamp1, Lamtor2,
Ldhal1, Ldlr, Lmcd1, LOC685548, Ltbp4, Lurap1l, Maob, Map2k5, Mat2b, Mdh2, Mgmt, Mgst1, Micos10, Mif, Mphosph8, Mpst, Mrpl18, Mrps12, Mrps35, Mrps7, Mst1, Mtch2, Naxd, Ncln, Ndufa3,
Ndufa5, Ndufb11, Ndufb7, Ndufb8, Nedd4, Nedd8, Nek6, Net1, Nipsnap1, Nipsnap3a, Nit2, Nlgn2, Nme1, Nme2, Nme3, Nomo1, Npepl1, Npm1, Nqo1, Nr0b2, Nsun2, Nudt4, Ola1, Orm1, Osbpl9,
P4ha2, Pacc1, Park7, Pcbp1, Pemt, Pfdn1, Pfkfb1, Pgam1, Pgk1, Pgls, Phb2, Pias2, Pkdcc, Plbd2, Plpbp, Plpp2, Pnpla2, Pold4, Pole4, Pon2, Popdc2, Prdx1, Prelid1, Psat1, Psma1,
Psmb7, Psmd2, Ptcd3, Ptgr1, Rab5if, Rack1, Rad23b, Ranbp1, Rbis, Reep6, Rexo2, RGD1561181, RGD1563521, Rheb, Rnasek, Rnf10, Rnps1, Rpl10, Rpl10a, Rpl12, Rpl21, Rpl23, Rpl29, Rpl32, Rpl39,
Rpl6, Rps10, Rps11, Rps15, Rps17, Rps19, Rps20, Rps3a, Rps6, Rps8, Rpsa, Rsl1d1, S100g, Sars1, Sdhd, Sds, Selenop, Selenow, Serbp1, Serpina3n, Slc22a18, Slc25a3, Slc3a2, Slc40a1, Slc5a1,
Snrpel1, Snw1, Snx3, Sod1, Srm, Srsf11, Stard7, Stmp1, SULT1C1, Sult1e1, Sult2a1, Tacr1, Tagln2, Tardbp, Tcp1, Tfrc, Tgm2, Timm13, Timm23, Tm4sf4, Tmed2, Tmem147, Tmem14c, Tmem205, Tnfrsf9,
Tomm22, Top1, Tpsb2, Tpt1, Trappc13, Trim28, Trir, Tsen34, Tsku, Tuba1b, Tubb4b, Txn1, Uba2, Ubqln1, Uqcrc2, Use1, Vdac3, Vegfa, Vps29, Wdr12, Xylb, Yars1, Ywhah

Down-regulated or lower (302):
Scp2 Retsat Gldc Ang Cd74 Lmbrd1 Adipor2 Rnase4 Ebp Fads2 G6pc1 Cyp4f6 Serpina10 G0s2 Gsta2 Csad Atp1b1 Cyp2c11 Mrps5 Atp5f1a C3 Lrp1 Ddc Agxt2 Yipf1
Pts Crem Pgap6 Cp Apoa5 Cxcl12 C1qa Grhpr Abcc2 Amacr Psmc1 Cfi F10 Comt Hp Cdc50a Adh1c Rnls Alcam RT1-Da Rarres2 Stbd1 Ube2l6 Prpsap2 Gstt3
Apoc1 Pdia5 C4bpa Hspa5 Tmed7 Anpep Pbld1 Vtn Sert1 Mat1a Tsc22d1 Cpb2 Acaa2 Ibsp Bkgd Hacl1 Lipc Lamtor1 Prdx4 Macrod1 Ethe1 Chchd3 Sdc2 Rrp7a Ctsl
Pah Apoa1 H1f0 Icam1 Hmgcs1 Pgrmc1 Abtb2 Ccl6 Gnmt Tmem256 Slc22a7 Rab38 Dusp2 Idi1 C4bpb Clpx Acox1 Ube2b Pnrc1 Ldha Slc25a25 Serp1 Crat Sdf2l1 A2m
Rdh7 Eif2s2 Pgrmc2 Msmo1 Rcbtb2 Dnase1l3 Slc10a1 Scarb1 LOC302085 Tyrobp Akap4 Bmal1 Cmbl Asic3 Gc Wbp1l Fabp1 Serf2 Sc5d Cdh1 RGD1564906 Gda Pklr Upb1 Acsl4
Urah Echs1 Mag Dhtkd1 Cox7b Etfb Sparc Acox2 Pecr Srd5a1 Mvd Cyp3a18 Pttg1ip Prkd3 Nit1 Fabp7 Serpina3m Psma6 Baat Rab17 Fetub Lypla1 Fads1 Aldh3a2 Aldh6a1
Katnbl1 Depp1 Dgat2 Insyn1 Selenof Churc1 Ppp1r3c Copz1 Echdc1 C1s Gjd2 Stat2 Cd302 Khk Arap1 LOC100125365 Kcna2 Npc2 Acly C9 Optn Fdft1 Rcl1 Id2 Sar1b
Amfr Prph Acss2 Hsd17b10 Tln2 Txnip Ca3 Psmb4 Shmt2 Serping1 Abat Gucy1b2 Papss2 Dnajc3 Sult1a1 Furin Plg Nrep Aadac Pmvk Emc3 Wfdc2 Zfp36l1 Gsta3 Tprg1l
Alb Serpind1 Abca8a Acsl1 Mpc1 Nt5e Fgb Serpini2 Abcc6 Crb3 Uso1 Uqcrh Tspan31 Stt3b Tat Tmem97 Cyp7a1 Rida Smad5 Rdh11 Abcb11 Glul Arhgef19 Col18a1 Pdia3
Pon1 Bckdhb Hpn Hebp1 Mgat4b Slc19a2 Slco2b1 Pxmp2 Abi1 Tst Srsf5 Tram1 Vkorc1 Egfr Oas1k Cggbp1 Fcna Ces1c Napa Uox Gbe1 Itih4 Pigr Psmb3 Acaa1b
Tmem176a Ugt2b15 Nr1h4 Sigmar1 Usp18 Enpp3 Gpha2 Ninj1 Dhrs3 Faap24 Nupr1 Acsl3 Cyp51 Mtarc2 Slc22a1 Ghdc Oaf Gk Ankrd13c Prodh2 Cyp2a2 LOC120101643 Spp2 Apcs Eif4g2
Cyp2c22 St3gal6 Me1 Cpn1 Fgfr2 RGD1565889 Tmem150a Stac3 Prodh1 Clk4 Plpp3 Ehhadh RGD1565157 Gamt Carhsp1 Dars1 Itih3 Zfand6 Cela1 Washc3 Ugp2 Vps51 Fasn Azgp1 Nsdhl
Gls2 Slpi
